Gene list: AD-18-VX25_0.01uM
Species: Homo sapiens
Database: Harmonizome dataset NIBR DRUG-seq U2OS MoA Box Gene Expression Profiles
Description: Dose=0.01uM, Arecoline, Muscarinic Receptor Agonists;Potassium Channel Subfamily K Member 18 (TRESK KCNK18) Blockers targeting CHRM1, CHRM2, CHRM3, CHRM4, CHRM5, KCNK18 (Novartis, 2230)
Link: https://pubchem.ncbi.nlm.nih.gov/compound/2230
Set type: drug perturbation
Association: gene-drug perturbation associations by differential expression of gene following drug perturbation
Measurement: gene expression by RNA-seq

Increased expression (14):
RPL31, SF3B6, RPS28, PPDPF, RPLP2, ATP5MF, RPS20, THOC6, SPCS1, RBM3, PYY, TMSB10, CDC20, UQCR10

Decreased expression (3):
IL11 HEATR6 APTX
